Set: CRCGN015_MCF10A.WT.HP_24H:A07
Species: Homo sapiens
Database: Harmonizome dataset Carcinogenome Chemical Perturbation Carcinogenicity Signatures
Description: potassium 1h-indol-3-yl sulfate 104.28 um perturbation at 24 h in MCF10A.WT.HP (Carcinogenome)
Set type: small molecule perturbation
Association: gene-small molecule perturbation associations by differential expression of gene following small molecule perturbation
Measurement: gene expression by L1000 assay

Increased expression (113):
- HMOX1 (heme oxygenase 1)
- TXNRD1 (thioredoxin reductase 1)
- IL1B (interleukin 1 beta)
- CTSL (cathepsin L)
- MTHFD2 (methylenetetrahydrofolate dehydrogenase (NADP+ dependent) 2, methenyltetrahydrofolate cyclohydrolase)
- SQSTM1 (sequestosome 1)
- UGDH (UDP-glucose 6-dehydrogenase)
- CXCL2 (C-X-C motif chemokine ligand 2)
- SLC2A6 (solute carrier family 2 member 6)
- GLRX (glutaredoxin)
- TIMM17B (translocase of inner mitochondrial membrane 17B)
- PHGDH (phosphoglycerate dehydrogenase)
- SLC7A11 (solute carrier family 7 member 11)
- DENND2D (DENN domain containing 2D)
- PYCR1 (pyrroline-5-carboxylate reductase 1)
- MLLT11 (MLLT11 transcription factor 7 cofactor)
- RELB (RELB proto-oncogene, NF-kB subunit)
- SQOR (sulfide quinone oxidoreductase)
- IER3 (immediate early response 3)
- GARS1 (glycyl-tRNA synthetase 1)
- LPGAT1 (lysophosphatidylglycerol acyltransferase 1)
- ASNS (asparagine synthetase (glutamine-hydrolyzing))
- AGR2 (anterior gradient 2, protein disulphide isomerase family member)
- MYLK (myosin light chain kinase)
- AARS1 (alanyl-tRNA synthetase 1)
- ARHGEF2 (Rho/Rac guanine nucleotide exchange factor 2)
- GFOD1 (Gfo/Idh/MocA-like oxidoreductase domain containing 1)
- SLC3A2 (solute carrier family 3 member 2)
- TNIP1 (TNFAIP3 interacting protein 1)
- EIF4EBP1 (eukaryotic translation initiation factor 4E binding protein 1)
- RAP1GAP (RAP1 GTPase activating protein)
- CXCR4 (C-X-C motif chemokine receptor 4)
- LRP10 (LDL receptor related protein 10)
- SLC1A4 (solute carrier family 1 member 4)
- TIPARP (TCDD inducible poly(ADP-ribose) polymerase)
- NRIP1 (nuclear receptor interacting protein 1)
- ID2 (inhibitor of DNA binding 2)
- CBR1 (carbonyl reductase 1)
- PSAT1 (phosphoserine aminotransferase 1)
- PCK2 (phosphoenolpyruvate carboxykinase 2, mitochondrial)
- NR3C1 (nuclear receptor subfamily 3 group C member 1)
- TXLNA (taxilin alpha)
- TRIM16 (tripartite motif containing 16)
- ALAS1 (5'-aminolevulinate synthase 1)
- DRAP1 (DR1 associated protein 1)
- BCL7B (BAF chromatin remodeling complex subunit BCL7B)
- CNDP2 (carnosine dipeptidase 2)
- CEMIP2 (cell migration inducing hyaluronidase 2)
- YARS1 (tyrosyl-tRNA synthetase 1)
- NCK2 (NCK adaptor protein 2)
- EDEM1 (ER degradation enhancing alpha-mannosidase like protein 1)
- DUSP5 (dual specificity phosphatase 5)
- S100P (S100 calcium binding protein P)
- HERC6 (HECT and RLD domain containing E3 ubiquitin protein ligase family member 6)
- CDC25B (cell division cycle 25B)
- DUSP4 (dual specificity phosphatase 4)
- UBQLN2 (ubiquilin 2)
- STXBP1 (syntaxin binding protein 1)
- NQO1 (NAD(P)H quinone dehydrogenase 1)
- RRAGC (Ras related GTP binding C)
- DDA1 (DET1 and DDB1 associated 1)
- VAT1 (vesicle amine transport 1)
- KEAP1 (kelch like ECH associated protein 1)
- IL1A (interleukin 1 alpha)
- TWF2 (twinfilin actin binding protein 2)
- GFPT1 (glutamine--fructose-6-phosphate transaminase 1)
- SHMT2 (serine hydroxymethyltransferase 2)
- MAFG (MAF bZIP transcription factor G)
- SLC1A5 (solute carrier family 1 member 5)
- TPD52L2 (TPD52 like 2)
- NARS1 (asparaginyl-tRNA synthetase 1)
- ADAM10 (ADAM metallopeptidase domain 10)
- GPX2 (glutathione peroxidase 2)
- LOC128125814 (uncharacterized LOC128125814)
- KMT5B (lysine methyltransferase 5B)
- TM9SF3 (transmembrane 9 superfamily member 3)
- ADO (2-aminoethanethiol dioxygenase)
- MAT2A (methionine adenosyltransferase 2A)
- VPREB1 (V-set pre-B cell surrogate light chain 1)
- CHAC1 (ChaC glutathione specific gamma-glutamylcyclotransferase 1)
- TBC1D8 (TBC1 domain family member 8)
- ZMPSTE24 (zinc metallopeptidase STE24)
- KIF5C (kinesin family member 5C)
- NDEL1 (nudE neurodevelopment protein 1 like 1)
- RPN1 (ribophorin I)
- EML3 (EMAP like 3)
- AEN (apoptosis enhancing nuclease)
- UBE2L6 (ubiquitin conjugating enzyme E2 L6)
- PLCB3 (phospholipase C beta 3)
- RPP38 (ribonuclease P/MRP subunit p38)
- GALE (UDP-galactose-4-epimerase)
- SKIC2 (SKI2 subunit of superkiller complex)
- MBD1 (methyl-CpG binding domain protein 1)
- KCTD5 (potassium channel tetramerization domain containing 5)
- MVP (major vault protein)
- ECM1 (extracellular matrix protein 1)
- TLCD3A (TLC domain containing 3A)
- FHL2 (four and a half LIM domains 2)
- IRF9 (interferon regulatory factor 9)
- ELOVL1 (ELOVL fatty acid elongase 1)
- DENND5A (DENN domain containing 5A)
- HEXB (hexosaminidase subunit beta)
- AKR1C3 (aldo-keto reductase family 1 member C3)
- MICAL1 (microtubule associated monooxygenase, calponin and LIM domain containing 1)
- NFKB1 (nuclear factor kappa B subunit 1)
- GCLM (glutamate-cysteine ligase modifier subunit)
- GTPBP2 (GTP binding protein 2)
- RCN1 (reticulocalbin 1)
- TARS1 (threonyl-tRNA synthetase 1)
- ADGRE5 (adhesion G protein-coupled receptor E5)
- PPP1R15A (protein phosphatase 1 regulatory subunit 15A)
- ZBTB20 (zinc finger and BTB domain containing 20)
- RYBP (RING1 and YY1 binding protein)

Decreased expression (151):
PCCB, CCNB2, PSRC1, STMN1, CDKN1B, TOP2A, MRPS7, NUP85, NCAPD2, CDK1, UBE2C, GOLT1B, GADD45B, SESN1, HAT1, PRR15L, BIRC5, ALDOC, PRCP, NT5DC2, KIF20A, ADI1, HMGCR, VPS28, MTFR1,
CCNA2, PEX2, AURKA, OXCT1, NUSAP1, LHX2, FKBP5, MRPL58, BID, ITGAE, SOSTDC1, THAP11, HACD3, CDC25C, PTPRZ1, KLHDC2, ARHGAP15, CDCA3, COQ3, SUMO4, MECR, NUP133, NSMCE4A, TSPAN6, PARPBP,
MED21, TMEM160, NIPSNAP1, GTF2A2, NPDC1, EBAG9, PRELID3B, PTMS, RFC3, TAF11, CLCNKA, TP53, HADH, S100A4, SAP30BP, HEATR1, EAPP, GGA3, KIF11, IPO8, MAD2L1, ARMC7, CT55, ATP8B4, TRAP1,
PPP1R13L, OIP5, CDC23, RPA3, SPC25, BTNL3, CFHR2, GPN3, RAD51AP1, MTREX, PPP2R3C, EVL, NUP37, KCTD20, EMC2, CDC40, ASPM, GPR87, RAD21, LDHD, ZNF16, SP8, BNIP3L, RAB3D, SLC5A7,
SMC4, ATG5, CLDN8, CCNB1, BUB1B, LARP7, HOXC8, PYCR3, ADGRL3, ITGA2, LRRC40, DPF1, F2R, CTNNAL1, SGCB, DEPTOR, NEK2, KNG1, TTK, TMA16, ATP5PO, ZNF253, ZNF184, ZBTB32, CLCNKB,
DBNDD1, NINJ2, ATL2, ELP4, NTAQ1, KCNJ1, TFDP2, HSPB1, LOC105379278, YKT6, AGPAT3, SOX30, NIF3L1, ZMYM3, ORC3, CASKIN2, RFX2, NUDT1, MCRS1, VAV3, NR3C2, ITGB3BP, CHRM3, COQ8A, ATP1B1,
FIG4
